# Type-Specific Hits-Clip Processing Motor GSE71294 1

Organism: Mus musculus
Source: Enrichr library RNAseq Automatic GEO Signatures Mouse
Set type: genes differentially expressed between conditions of a GEO RNA-seq study

Up-regulated or higher (250):
3110070M22Rik, 4930529C04Rik, 9930111J21Rik2, A830018L16Rik, Abca1, Abhd2, AC152063.15, AC182748.2, Acad9, Ackr1, Adam12, Adam19, Adora1, Ahnak, Ahnak2, AI593442, Akap9, Amph, Ankrd52, Anxa4, Atf7, Atl3, Atp1a1, Atxn7l1, Bin2,
Brca2, Cadm3, Calm2, Caln1, Capns1, Capza2, Cd164, Cd24a, Cdc40, Cdh12, Chat, Chic1, Chodl, Chp1, Chrnb3, Copg2, Coro2b, Cpa6, Cracd, Creb5, Cul4a, Cyp4a31, D430041D05Rik, Dclk1, Dcph1,
Dnajb14, Dpysl2, Echs1, Ehf, Eif5b, Exoc5, Fanci, Fgf1, Fkbp1b, Flot2, Fmn1, Frmpd3, Fsd1l, Gabarapl1, Gigyf2, Gjc3, Gm10548, Gm12757, Gm13722, Gm14391, Gm14735, Gm16581, Gm17131, Gm17132, GM17555,
GM17615, Gm18716, Gm19031, Gm21092, Gm21244, GM21750, Gm21769, Gm21811, GM21962, Gm37102, Gm38393, Gm42669, Gm42715, Gm42785, Gm42927, Gm43540, Gm43960, Gm44578, Gm45038, Gm45105, Gm5316, Gm6480, Gm6483, Gm7609, Gm9742,
Gna14, Gng12, Gpatch8, Grem2, Gripap1, Grk4, Hcn1, Hmbox1, Hsd17b7, Htr2a, Ift25, Irag1, Itgbl1, Kcna1, Kcnb2, Kcng1, Kcng4, Klf7, Klhl20, Lancl1, Leng8, Lifr, Lims1, Lnpep, Lpl,
Lrrc8c, Luc7l3, Lypd6, Maip1, Map2k4, Mapre2, Mbnl2, Mcc, Mctp1, Mest, Mfap3l, Mlf2, Mmp12, Mrgprc2-ps, Mrpl48, Msn, Mtpn, Napg, Nav2, Ndel1, Ndst4, Nek7, Nfasc, Nfia, Nfib,
Nrg1, Nufip2, Nvl, Obox3, Ogfrl1, Or2y7, Padi3, Pank3, Pappa, Paqr4, Pde1a, Pgk1-rs7, Pign, Pja2, Plbd2, Plcb1, Plekhg3, Plxna4, Postn, Pot1b, Ppip5k1, Ppip5k2, Ppp3ca, Proser1, Cap1,
Prune2, Psd3, Ptms, Ptprd, Pmp22, Tns1, Rab30, Raph1, Rbms3, Rgs4, Rgs7bp, Rimbp2, Rnmt, Rrm1, Rtl1, Scrt2, Sema3d, Sema6a, Septin8, Sestd1, Slc10a4, Slc25a12, Slc25a46, Slc5a7, Slc7a14,
Snap25, Snhg11, Snx10, Son, Sorbs2, Sos1, Spock1, Stk32a, Susd2, Sv2c, Tdrp, Tgoln1, Tlcd4, Tmem170b, Tmem229b, Tmem245, Tmem255a, Tmem41b, Tmem72, Tmprss11a, Tnfrsf13c, Tnfrsf21, Tnr, Tnrc6a, Lcp1,
Trhr, Tsc22d2, Ttbk2, Ttc14, Ube2g1, Unc5c, Usp45, Uvrag, Vamp1, Vat1l, Vdac3-ps1, Vezt, Vmn1r58, Vmn2r-ps41, Vps4b, Vwa5a, Wasl, Wfs1, Wsb1, Ywhab, Zdhhc21, Zfp365, Zfp488, Zfp65, Zfp950

Down-regulated or lower (250):
Acsl5, Adra2a, Ajm1, Akap11, Aldh18a1, Alox8, Ankrd34b, Apbb1, Apoo, Arhgap11a, Arhgef10l, Arhgef12, Arhgef3, Arih2, BC029722, Bend6, Bid, Bnc2, Ca8, Cab39l, Cabyr, Cacna1i, Cadm4, Camk2a, Camkk2,
Carmil1, Cbln4, Ccdc137, Ccdc183, Ccdc25, Cckbr, Ccm2, Cdc42bpa, Cdipt, Cdk14, Chrm3, Cimip2a, Cln6, Cnih2, Cnr1, Cntnap2, Cog1, Copb2, Cox5a, Crhr1, Csde1, Csnk1g2, Cubn, Dbp, Dpm2,
Dusp8, Dvl1, Dvl3, Ehd1, Eif2b1, Eif3d, Eif3l, Ell, Enc1, Ephx4, Epn3, Exoc3, Fads2, Fam131a, Fastkd2, Fbln5, Fbxo40, Fhod3, Flrt2, Fn3krp, Frs3, Fto, Gfra4, Gga1, Ghsr,
Gkap1, Glp1r, Gm20716, GM20721, Gm20775, Gm28539, Gm3512, Gm3667, Gm5069, Gm6710, Gm7336, Gm8094, Gnl2, Gnptab, Gpr19, Gtf3c4, Hdac5, Hectd3, Hint1, Hoxb9, Hoxd3, Hoxd8, Hs6st3, Htr2c, Hus1,
Ipcef1, Kank4, Kcna3, Kcnj12, Kcnj6, Kcnmb2, Kcns1, Kdm5b, Klhl34, Lcor, Lonp1, Lrrc24, Lrrc4, Lrrc55, Lrrn3, Lsm1, Lypd1, Mab21l1, Man2a1, Mapk4, Marf1, Mbd1, Med16, Med22, Mettl27,
Mrpl30, Mrpl32, Mta1, Mtmr1, Mxd1, Myo7a, Naa20, Naa35, Naxe, Ncoa5, Ndor1, Ndst2, Ndufa12, Nomo1, Nr1h2, Nsmce3, Olfm2, Osbpl11, Pcdha1, Pcdha12, Pcdha3, Pcdha6, Pcdhga9, Pcdhgb6, Pdcl3,
Pgbd5, Pgk1, Phax, Plekhm2, Plppr5, Pltp, Pou4f1, Ppil3, Ppp6r2, Prelp, Prmt1, Psenen, Psma5, Ptprk, Puf60, Pvalb, Ralbp1, Rasgef1a, Rasgrf2, Rce1, Ric8b, Rims4, Rnf114, Rnf19b, Rpl23a,
Rpl28, Rplp1, Rpsa, Rrn3, Rsl24d1, S1pr5, Scn7a, Scrib, Sec13, Sertad4, Setbp1, Setd1b, Sfxn1, Sgta, Shisal1, Shox2, Skic8, Slc25a28, Slc25a38, Slc25a5, Slc26a8, Slc27a2, Slc29a1, Slc35e3, Slc39a3,
Slc48a1, Slc5a6, Slc7a6, Slc9a5, Slit1, Smim10l2a, Sncb, Spsb4, Sptlc1, Sptssb, St6gal2, Strip1, Syt9, Tacr3, Tceal6, Tfb2m, Thoc7, Tmem100, Tmem145, Tmem167b, Tmem18, TMEM28, Tmem60, Tmem70, Tnpo2,
Tpst1, Trpc3, Tshz3, Tspan9, Ttll11, Tuba1c, Tubg1, Ubl7, Vipas39, Vps72, Zdhhc1, Zfhx4, Zfp521, Zfp58, Zfp597, Zfp623, Zfp626, Zfp658, Zfp772, Zfp867, Zfp87, Zfp874b, Zfp940, Zfp991, Znhit2

Study: GSE71294
